Kras Recruits Expansive Network GSE158221 1
Homo sapiens, Enrichr library RNAseq Automatic GEO Signatures Human

Study: GSE158221
Set type: genes differentially expressed between conditions of a GEO RNA-seq study

Up-regulated or higher (250):
GTF2I, RAB43, VAMP4, YLPM1, AP5B1, DMD, KLHL20, URGCP, RNF216, LRFN3, SH3PXD2B, RP11-438J1.1, MTHFD1, MMP11, PBX1, KMT2E, PIP5K1C, HEATR5A, ENG, PITPNM2, CCDC88C, EXD2, H2AC19, TBC1D20, ANKRD9,
RNF31, PALLD, NEK9, PPM1M, VSX1, COG5, TTC8, RBBP9, MRTFB, USP40, KCNH4, IFT52, TIRAP, AC093724.2, RPS6KA2, SYNE2, COL24A1, HYAL2, BLVRA, MAP3K9, RP11-577H5.5, FAM110A, GIGYF2, LRRC8A, PIGH,
IL17RD, SYNJ2BP, APBB2, ARHGEF18, ROR2, ZNF658B, RIN3, ATP2B4, MAX, RYBP, HIVEP1, RFX8, GNA12, AC018755.16, SKAP2, MINDY3, AMER1, TM9SF4, IRF2BPL, PCED1A, RCBTB1, ZNF358, KCTD18, SLC52A3, PYGO2,
CTD-2021A8.3, VN1R83P, CLIC4, DNAAF9, SOS2, ADCK2, VTI1B, UBR7, ZFP36L1, ARHGEF34P, TRIM24, BTNL10P, PDP1, POMT2, CDON, HSPB1, CHURC1, ZBTB4, ZMIZ1, RIBC2, MYCBP2, DHTKD1, EXOC3L1, DGCR2, GPR161,
ZFYVE26, BMF, BTBD7, BAHCC1, TCAF2P1, UPRT, ZFYVE1, ADA, RP4-734P14.4, ZMYM3, KIAA0586, TNS3, NUTM2B, TNFAIP2, SLC25A29, NOTCH2NLA, PHF2, MMP25, IL1RAPL2, SEPTIN6, TMED8, RP11-565P22.6, ATF2, ACTN1, ARNT,
KIF26B, SPECC1L, PRRC2B, LYPD5, PTGES, NAA30, ABL1, SLC49A3, PALS1, TTPAL, MIDEAS, CYP4X1, SMIM11, TP53, ZC3HAV1, PIK3IP1, BOK, SH3BP4, AHDC1, PPP2R5E, KLHDC8B, NAV1, LMLN, KCNJ5-AS1, ZNF862,
RDH11, PIGV, CTD-2550O8.5, AL365181.1, IL3RA, LMBR1, FRMD4A, SELENON, CDS2, ENTREP3, AREL1, ANGEL1, PTPRU, ALOX12P2, FMNL1, DCAF4, GASK1B, FAM20C, NFKBIA, SLC16A13, TINF2, FYCO1, SUSD6, ZNF786, XRN2,
TDP1, EPHA1, SH2B2, ISCA2, JDP2, LDLRAP1, KAT14, CDH24, KAT2B, SENP7, ZNF398, PRORP, CALHM6, COL23A1, REN, BMPR2, VIPAS39, CIPC, ZNF319, SNX18, AP000275.65, MSN, FMO4, BAZ1A, DMKN,
VPS16, CEP68, NME4, MARCHF2, RAD51B, RP11-468E2.1, NLRX1, VN1R108P, ARHGAP21, AGGF1P1, ARHGEF5, SYNPO, RP11-401E5.2, MEX3D, EHD2, ADAR, APP, ELMO2, ACTL10, NBPF1, TOMM40L, FRG1JP, SOX4, ATP7A, SNX19,
EVI5L, ZNRF2P2, TFR2, RP11-949J7.8, ST3GAL5, FBXO34, PCNX1, ZMYND11, KIF16B, ZNF746, NUDCD3, PTPRA, ELK3, NUTM2A, ZNF815P, SLC23A2, SMARCAL1, KIAA1143, PSD, TTC5, TMEM154, ALDH9A1, TTLL5, TMEM140, AMZ1

Down-regulated or lower (250):
ABHD17C, TSEN34, ZNF547, RP11-153M3.1, MPHOSPH10, MED8, ABCC8, LDAH, MTCL1, RASSF7, GGH, ATP6V0B, TTPA, FAHD2P1, RIMKLA, FSD2, VTA1, EED, TXNDC12, ANO4, ADIPOR2, IGFBP2, LLGL2, IGFBP1, P2RX1,
PMM2, CTH, ERLN, DCAF4L1, SPCS2, ADAT2, TIMCC, RPL13AP20, PODXL2, GDPGP1, KRT8P35, CR2, ARHGEF26, PSMD12, INO80C, TMEM86B, LTV1, DDIT3, TSEN54, RNF138, PPM1E, ORC3, UCP3, PLA1A, WDR45B,
DQX1, CHRNA10, PPIH, P4HB, LY6G5B, SV2C, IGHVII-30-43, VMP1, AGAP10P, YBX3, PRH1-PRR4, SCG2, RP11-437B10.1, SOD3, RAPSN, ECT2L, IMPG1, AGAP4, NEU1, AIMP1, IBTK, MEP1B, CEP43, BTNL9, EBNA1BP2,
SLC22A14, PSMA5, SLC2A3, PRPF31, VSTM5, ARFGEF3, CTB-50L17.14, MRPS7, SOX8, CD81, MRPL38, MYEOV, RP11-452N17.1, PSMD13, CLIC2, ABCC13, IGF2, CCNC, ZNF542P, SNCA, VGF, HPX, MRPS23, BRD8, TAF9,
BRIX1, LINC02898, FAM133B, HMGB1P39, FAM3D, MAGOHB, APOC2, DRICH1, FUCA2, PDIA3, SRSF11, CNTD1, POLN, RGPD2, PSAPL1, PRDX3P1, AARSD1, PCDHGA11, LIN7C, GPR156, TMEM236, CDK5RAP3, CCDC150, TPI1P1, GTF2H1,
SEC11C, CCDC163, CCDC28A-AS1, MSI2, TUBD1, RAD18, SNX22, PPM1D, ERICH6B, CFAP20DC, MAP7, CCDC73, ABCA11P, CRCT1, RP11-234B24.6, ZNF587B, GNRH1, GABRP, MRPL58, TAS2R20, CNDP1, PSMB1, STX7, HLA-G, TFF3,
CAMK4, AHI1, RP1-228P16.1, CMTM2, KRT8P3, VDAC1P8, PTRH2, PTGES3L-AARSD1, PSMB2, PLAG1, NOP58, NUP85, CDK3, PDHX, POP1, ATP6V1G2, ZNF530, RP11-302B13.5, PSMA1, EIF3I, RP11-15G8.1, CHCHD7, PSMD7, TRHDE, DEUP1,
ALDH8A1, SMPD2, FAR2, YBX1, DDX47, CLGN, EPS8, AIG1, HBS1L, SIRT7, SAP30BP, MSH5-SAPCD1, ZNF670-ZNF695, GCNA, SHLD2P1, ZNF419, RPL23AP1, RP11-159D12.5, CEP95, CFAP44, TEN1-CDK3, SRSF2, SLC18B1, PCMT1, JMJD6,
ASRGL1, PRPF38B, GNL2, STYK1, NXPH4, YOD1, SRSF7, RP3-468K18.6, ZDHHC11B, EIF3J, UTP11, MUC2, TPPP, VPS25, TPCN2, CAPZA3, RPS6KB2, PRPF38A, SNRPA1, AGAP12P, ITPRIPL1, COX7A2, TAS2R14, RP11-514O12.4, SPDYA,
STRAP, CCDC68, GTF2A2, BLMH, MTO1, C12orf56, CHCHD4, TMX2, KCNN2, GAREM1, COL11A2, TFF2, PLAGL1, LSM3, BMS1P7, SYBU, UTP6, MTMR7, BMS1P11, POLRMTP1, CCNL2, SMIM10L1, TPSG1, SF3B5, NUP210
